Gene list: CPC010 MCF7 24H-vu0402605-10.0
Species: Homo sapiens
Database: Enrichr library LINCS L1000 Chem Pert
Set type: genes differentially expressed after treatment with a drug or compound
Resource: https://clue.io/

Up-regulated or higher (39):
- ABCA5 (ATP binding cassette subfamily A member 5)
- ACSBG1 (acyl-CoA synthetase bubblegum family member 1)
- ADH5 (alcohol dehydrogenase 5 (class III), chi polypeptide)
- ADRA2A (adrenoceptor alpha 2A)
- AGK (acylglycerol kinase)
- AMOT (angiomotin)
- APEH (acylaminoacyl-peptide hydrolase)
- B9D2 (B9 domain containing 2)
- BLNK (B cell linker)
- BLOC1S1 (biogenesis of lysosomal organelles complex 1 subunit 1)
- CAPRIN1 (cell cycle associated protein 1)
- CCT8L2 (chaperonin containing TCP1 subunit 8 like 2)
- CD163 (CD163 molecule)
- CD164 (CD164 molecule)
- CENPM (centromere protein M)
- CEP85 (centrosomal protein 85)
- CLEC16A (C-type lectin domain containing 16A)
- CRB1 (crumbs cell polarity complex component 1)
- CRYZ (crystallin zeta)
- DCAF8 (DDB1 and CUL4 associated factor 8)
- DCHS2 (dachsous cadherin-related 2)
- DPF2 (double PHD fingers 2)
- DPT (dermatopontin)
- FDFT1 (farnesyl-diphosphate farnesyltransferase 1)
- FGA (fibrinogen alpha chain)
- GGA3 (golgi associated, gamma adaptin ear containing, ARF binding protein 3)
- GNL3L (G protein nucleolar 3 like)
- GPATCH8 (G-patch domain containing 8)
- GPD2 (glycerol-3-phosphate dehydrogenase 2)
- GSTZ1 (glutathione S-transferase zeta 1)
- HESX1 (HESX homeobox 1)
- ITGA5 (integrin subunit alpha 5)
- ITGA6 (integrin subunit alpha 6)
- LHFPL6 (LHFPL tetraspan subfamily member 6)
- PECR (peroxisomal trans-2-enoyl-CoA reductase)
- PKLR (pyruvate kinase L/R)
- PROS1 (protein S)
- STK10 (serine/threonine kinase 10)
- TMCO1 (transmembrane and coiled-coil domains 1)

Down-regulated or lower (19):
CD44, DUSP7, PMEPA1, CEP57, TIMELESS, NCR3, ADAM22, PVALB, GMFB, NR2E3, CDK10, CD46, PVR, MAP2K2, ECEL1, COPZ1, RAB31, TIMM17B, WWC2
